Silenced gene: RBM15B
Species: Homo sapiens
Database: CM4AI KOLF21J CRISPRi Gene Perturbation Atlas, Harmonizome

Up-regulated genes (226):
LY6L, AGBL4, SLC22A11, FMO5, HTATSF1, TBATA, NKX6-1, CALHM3, PLVAP, FOLR2, TREML1, PDIA2, HLA-DRB5, COL17A1, ADAM2, CEMP1, CFH, CCDC127, PLPP4, SERPINA6, ADGRG3, NSD3, DUOX2, STAB2, AGXT2,
LRRC73, DMRTB1, KCNJ8, ALDH3A1, TMEM9, TUBB2A, MRPL35, SCMH1, RFPL3, STPG3, MON2, SLC4A11, P2RY2, HBG2, ADGRF5, TAOK3, RYR1, SAA2, BZW1, VWF, PLIN1, PPM1M, UNC5CL, RPL18A, ALOX5AP,
C2CD3, METTL16, DES, NGB, GOLT1B, EXOSC2, ITGAX, GNAT3, CYP7A1, KCNRG, HSD17B3, ZNF668, SHLD1, RSPH10B, CASQ1, LONRF1, DUOXA1, PCDHGA2, TECRL, RDH8, FITM1, R3HDML, CIMIP3, HNF4A, TUBAL3,
AANAT, POSTN, PIK3R4, ENTPD7, AOC1, DHX16, SMYD1, TMEM238, FAM9C, GPER1, ZNF7, EIF2B1, ASCL5, MYOC, DRC11L, GRIN1, FABP12, DNAI7, UMODL1, XPNPEP2, PMS1, LY6S, TAS2R5, LCN12, ABHD1,
ARSI, SGPP2, TNFRSF9, NOX3, SCEL, ERAP2, PGPEP1L, CDK5RAP3, GPR108, MAGEC3, DEFB113, IRGC, GRK7, RTL9, BAZ2A, GGN, SHOX2, GFRA4, GRXCR2, POMGNT1, CYBB, CLDN5, ADGRG7, ECHDC1, ASB9,
ABCG5, ARHGDIB, C20orf204, FCER1G, CYGB, FAM135B, MAGEB17, SLC14A1, TPI1, NHLRC1, PSMA7, TLR1, STMND1, POU5F2, DMAP1, COLEC11, C19orf67, SLC2A5, CBY2, MS4A13, ARRDC5, PTGS1, HTR4, THBD, TM4SF19,
PAMR1, SLC9A4, C13orf46, CCND2, NPAS4, VGLL3, PPP4R3A, DRP2, LTK, PCDHGC3, NUTM2A, LMOD2, LGALS4, PROP1, CTXND1, ICAM2, TLR3, HAUS8, AMPD1, TUBB8, TNFRSF10D, ERVFRD-1, LAPTM5, APOH, SLC12A3,
MYZAP, SHCBP1L, GSAP, SLURP2, EGR3, GANAB, ASMT, ACOT12, OIT3, TRMT44, GAST, HTR2C, PRB4, POTEF, CCDC42, CLNK, ZNF717, CHCT1, CACYBP, ARL13A, ANAPC7, CLEC2A, MYL4, INPP5J, SPINT3,
FAM3B, ARHGAP36, PTGES, CPB2, PAPSS1, C2orf78, CALM2, PGC, ADAM18, FOLR1, CTSL, SPDYE8, ARMCX5-GPRASP2, ABCC12, PARP10, CXorf65, SLC30A8, RUVBL1, AMER3, VTN, BDKRB1, CSF2RB, PPP1R11, TIMM22, DRD2,
POU3F2
